Organism: Homo sapiens
Source: Harmonizome dataset LINCS L1000 CMAP Chemical Perturbation Consensus Signatures
Set type: small molecule perturbation
Association: gene-small molecule associations by differential expression of gene following small molecule perturbation
Measurement: gene expression by L1000 assay

Increased expression (57):
MAP7, CDK6, RAC2, NFKB2, CBR3, PMP22, SEMA3D, MPHOSPH10, IRX5, UFSP2, TIMP1, IGSF1, MSC, THG1L, ADAM3A, DRG2, STYK1, RAD51D, XIAP, CNPY3, TPD52, NDUFAF5, SLC29A1, KCTD7, TBXT,
COL16A1, G6PC3, COL9A2, SLC52A1, C3orf52, SHTN1, LIG3, WDR25, BTBD7, RABEP1, ZDHHC14, CXCL11, MYH15, CNTN6, NKX2-1, UBIAD1, TNIP1, GMPPA, FARP1, MTMR11, SCRN1, PEF1, EGF, ELOVL1, SUB1,
ANKRD36, GRIK4, KBTBD11, XRCC3, PRKCH, RGS7, CDR1

Decreased expression (61):
NFATC3, TNFRSF21, IFNAR1, TARBP1, BPHL, ADGRG3, ASH1L, ASCL3, PSMD4, SH2D3C, TMPRSS11D, INHBC, MLXIPL, CTAGE9, FYCO1, LILRB2, RNF123, ATP6V1D, PPP1R12B, ZSWIM1, FCGR3B, ARL4D, TAS2R1, CLEC2B, KIT,
GSTA3, KIR3DL1, C11orf21, TATDN2, PGCKA1, TSHZ2, RIPK1, ATP5PF, NPFFR1, PREX2, CYP4B1, HP, SPINT3, KIAA0319L, CFI, CCDC71, AQP9, FAM8A1, VENTX, KRTAP5-8, CCDC69, WDR45B, BRPF1, GMCL1, ERCC4,
ATP2B2, FBXO21, PDZD8, B4GALT5, MOGAT2, PALMD, IDI2-AS1, PTTG1IP, MECOM, TRIM33, LST1

Set: BRD-K41732846
